# CPC006 A549 6H-sb 216763-10.0

Organism: Homo sapiens
Source: Enrichr library LINCS L1000 Chem Pert
Set type: genes differentially expressed after treatment with a drug or compound
Resource: https://clue.io/

Up-regulated or higher (42):
FZD1, FAIM, ATP6V0C, CLCNKB, RHO, MNAT1, EIF3M, PCLAF, HOMER2, CYP2E1, PDE4DIP, DCUN1D4, CALU, RECK, EFNA5, PRUNE1, POU5F1P4, GUF1, DCAF6, CPA2, NOS3, TOX4, DBI, LDLRAP1, ARHGAP15,
DDB1, ASRGL1, CBLL1, RLBP1, PPARG, EHBP1, DPT, SLC5A6, CDC40, ATP6V1C1, NALF2, CDC45, XBP1, ARHGAP29, BICC1, HNRNPL, ADH5

Down-regulated or lower (43):
ACAA2, ADA, ADAM17, ANXA2P1, ANXA2P2, APOF, ASAP2, ATF5, ATP5PD, ATP6V0A1, BIRC2, CACNB1, CAD, CD55, CDK1, CHD5, CLEC4A, CMPK1, COA1, COPZ1, CPNE3, CUL5, F3, FERMT2, GTF2H3,
HTR3A, HTR5A, ITGA2, KCNK7, KHDRBS3, LEPR, LMX1B, MAP3K12, NPM1, NR4A3, OXA1L, PGM1, PKP3, PPIG, TBX10, TM4SF1, TNFSF13, VIPAS39
